# Increased/decreased drug resistance in HCC827, Erlotinib 1 µM

Organism: Homo sapiens
Source: BioGRID ORCS
Library: CRISPRn (Cong, 2019) (CRISPRn, knockout, Cas9)
Format: Pool, positive and negative selection
Genes scored: 293
Analysis: RSA
Study: Zeng H (2019), PMID 31741433

authors screened for hits that increased sensitivity of the EGFR-mutant NSCLC cell line, HCC-827, to erlotinib (negative z-score) or increased resistance to erlotinib (positive z-score)

Hits (292):
CUL5, RIC8A, KCTD5, PTEN, PDCD10, BTAF1, UGDH, CYRIB, KEAP1, NF1, CSK, USP22, EXT1, GNB2, AFDN, PPM1A, DDA1, TSC1, ZBTB43, FGFR1, NDST1, ARIH2, NCKAP1, TSC2, CPD,
PPCS, ELOVL1, PKN2, B3GALT6, SERBP1, SPRY2, UBE2F, ISOC2, MORC2, NF2, LPAR2, ADNP, CLK3, GLCE, ETS1, BLNK, EP300, TJP1, RNF7, RB1CC1, PCBP2, ACIN1, MUC6, POTEG, BAP1,
SPTLC1, TAX1BP3, FMC1-LUC7L2, HS2ST1, ARMCX6, USP13, PPM1B, WNT7B, TM9SF3, FOXA1, PCDHA7, YAP1, SLC35A1, CTNND1, NKX2-1, LZTR1, FBXW7, ATP2C1, SMG7, TAF5L, MED16, TADA2B, GTF2H5, RAB5IF, HSPA14,
ABLIM3, LCMT1, PARD6B, CIC, MYL12B, TEAD1, ARHGEF18, FHIP1B, SLC4A2, KLHDC9, RASSF2, PIK3CB, ROCK2, FBXW11, CTSH, MED24, GSS, NR0B2, TGIF2-RAB5IF, PDS5B, GMPR2, MUC12, TOR1A, TXNDC17, TIPARP,
WASF2, TIA1, STRAP, HECW2, PEX6, SPANXA1, SPANXA2, TPPP2, KDSR, AMACR, PCBD1, PRR32, H2AC13, H2AC14, CHD8, PC, GCLC, SACM1L, SCGB2A1, DDHD1, ENHO, SPON2, DMAC2, FANK1, SMARCA4,
KRTAP10-2, EIF4E2, FER, TRAF3, NEUROD4, TRPS1, KSR1, DNAL4, TXNRD1, MOSPD3, CRKL, MBNL1, PATJ, TNNT3, ZNF319, UBE3B, ARID4B, RIN1, FHL2, BCL2L2-PABPN1, DHRSX, TMEM204, PSIP1, ATP5ME, DLK1,
PIP4K2B, TMEM121B, SLC7A7, MAN2A2, CBR1, SLC13A4, ME2, ZBED6, IYD, DFFA, SMLR1, AMBRA1, SAV1, WDR7, HDAC8, ACRBP, DSTN, NIPAL4, NRK, REXO4, VCL, LDAF1, CAGE1, AFAP1L2, NME4,
RGS2, SLPI, CLSPN, RHPN1, COPE, EIF6, SAR1A, RAB35, SLC6A1, TM9SF2, SP5, RETREG2, RHOA, LRRC10B, LEAP2, BCAS4, CYP4V2, GNA13, CEBPZ, GLYR1, CPS1, LRATD2, AWAT2, EPHA4, FRS2,
CBX3, IGFBP7, FGF13, HAS1, PDK3, FSTL1, RNF19B, TRAF2, SPRED2, DCTN4, ICAM5, ITGAV, CALM2, CCDC136, AP3D1, PPP2R5C, ERI1, PIGH, TEKT2, SDR39U1, CD300LF, SEC61B, PCDH11Y, TASOR, CSMD3,
ASXL1, PGM1, AHSP, ABHD8, ICE1, DNAJB6, IL25, PARP2, KRTAP19-4, EDDM3A, TMEM140, ZC3H14, MYOCD, CAMK2N1, DDIT4, DNAJC5, DKK1, NUTM2D, RPS6KA1, NUDCD3, KCTD9, FAR2, UBE2N, SHB, SCRIB,
ARPC3, SOCS5, SPAG6, GPRIN3, SIAE, TRIM33, MIPOL1, LAMTOR2, C6orf47, TCFL5, CTDSPL2, PM20D2, DEAF1, XPO4, NFATC2, ZNF800, TMEM203, NNAT, ZC2HC1A, ZZZ3, C7orf33, CTNNA1, BCAR1, FURIN, RBM23,
DPP9, SENP8, RTL5, GZF1, CD248, SLC35A5, POLE3, CCNYL1, FCGR2A, MDP1, MAS1, ARF1, PACS2, MMUT, STARD3, PPP1R13B, KRT8

Cells: HCC827 (Non-Small Cell Lung Adenocarcinoma Cell Line)
Setup: Drug Exposure, 3 Weeks, Erlotinib 1 µM
Phenotype: response to chemicals
